Ro-90-7501
Homo sapiens, Enrichr library LINCS L1000 Chem Pert Consensus Sigs

Set type: genes differentially expressed after treatment with a drug or compound
Resource: https://maayanlab.cloud/sigcom-lincs/#/Download

Up-regulated or higher (248):
OPHN1, AGTR1, TMT1A, TRIB2, PAX5, CTSG, ZFP36L1, SCD5, PLCB4, ELANE, ZNF232, NPY1R, NBPF10, ERLIN1, POU2AF1, TMEM45A, KHDC4, FGG, C1S, SLC24A3, ALDOB, PAH, MT2A, TFPI, ATP1B1,
ALB, PLSCR4, BMP4, TYMS, DNAJA3, APOB, CTSH, SGK1, TXNIP, STX7, HHEX, VSNL1, WSB1, FN1, CRP, TNFSF4, EHD3, LEF1, VPREB3, ADGRG6, PERP, TFAP2A, NNMT, PCNA, PLOD2,
BCHE, PIM2, MSH6, RNASE3, RGS13, CNOT4, SLPI, ERLIN2, MT1H, GPRASP1, NLK, MTCL1, SERPINB9, PKD2, SETBP1, ACKR4, GSPT2, FGB, GSTM3, GCH1, VTN, VAMP1, KCNJ16, RXRA, PNMA2,
AMIGO2, CSF2RB, WEE1, TBC1D9, EPS15, BAZ2B, FBXO21, RASSF2, ZNF318, PTGER3, PRKD3, STK38, MEIS2, P4HA1, ORAI3, IGFBP5, ANP32A, BASP1, EIF1AY, HAL, MCM2, VCAN, SERPINA1, TES, TSPAN5,
SERPINA5, MAGEA3, PBX1, C4BPA, DEFA4, ALOX5, AKAP10, FEN1, IRS1, BANK1, THSD7A, PRTN3, WASHC4, ADCY9, ADIPOR2, LAT2, APMAP, RPS4Y1, DPM3, C7, LMO2, TNFRSF11B, F13A1, BLNK, COL4A3,
ABAT, TLR4, ATP10D, DNALI1, MT1HL1, RECK, LYST, FOXO1, LDOC1, ADH1B, PUM2, KIF18B, CD40, MS4A1, IL33, SAP30, MME, SLC75A1, TERF2, CFI, FKBP1B, TCL1A, MS4A3, TGFBR3, CRYBG1,
PGRMC2, FRY, SRGN, ARNT2, IGFBP3, S100A12, CRISP3, ANKS1A, NAP1L3, MT1X, TNS3, VNN1, PPP1R3C, MYBL1, ARHGAP29, OLFM4, CPS1, GRAMD1C, SCGB1D2, DHRS1, CD72, FGL1, CCL20, NTS, JADE1,
GLDC, P2RX5, IRF2, CREBBP, BACH2, CST1, WBP1L, RNF128, DDX17, CITED2, STUB1, COLEC12, CDC7, TACSTD2, CTSB, MAGEA6, HGF, CD19, GATA3, CHST15, CD9, MSMO1, PFKM, EFEMP1, CYP4F3,
BICC1, STAP1, GSTA1, CLC, TLE4, MEIS1, TMPRSS3, ORM1, CD79A, KDM5D, IRS2, BCL2L1, CA12, RRAS2, CD79B, KLK5, DKK1, TST, AZU1, STON1, MT1G, C1RL, ITIH3, ANXA10, ALDH3A2,
ZHX2, FGA, APOH, C1R, PXDN, DPYD, BEX1, NUDCD3, S100A8, NOTCH2, OPN3, NEIL1, MYH10, CLU, TBL1X, MAP3K7CL, RNASE2, EPN2, WNT5A, RIPOR2, GINS1, SFRP1, TCN1

Down-regulated or lower (242):
ABITRAM, ACE2, ACOT7, ACP5, ACTA2, ACTC1, ACTG2, AGR2, AK1, AKAP12, AKR1C2, AKR1C3, ALDH7A1, ALDOA, AMDHD2, ANXA1, AOC1, AP1S2, AP2A2, APOC1, AQP3, ARPP19, ASNS, ATF3, ATF4,
ATP6V1G1, BCAT1, BHLHE40, BHLHE41, BIN1, BZW2, C1QBP, C1QTNF3, CA2, CADM1, CALML5, CAPRIN1, CAVIN1, CCDC59, CD48, CDK4, CEBPG, CHP1, CIZ1, CLDN3, CLEC2B, CLIC4, CNN1, COASY, COG7,
COL4A2, COMP, CORO1C, CPT1A, CPVL, CRIP1, CRIP2, CRK, CRYAB, CTTN, CXCL14, CXCL3, CYB561, CYP1A1, DCTN2, DDIT3, DPP4, ECPAS, EGR1, EIF5B, ELN, EMP1, ENG, ESRP1, FABP5,
FABP7, FAH, FAR2, FBXL12, FOSB, FOSL1, FOSL2, FOXG1, FRZB, FXR1, FZD6, GALNT6, GGT1, GPM6B, GPR183, GSN, HEY1, HLA-DPB1, HMOX1, HOMER1, HSPA1A, HSPA6, HSPD1, HTATIP2, IER5,
IFI27, IFI44, IFIT1, IFITM1, IFRD2, IGFBP6, IL13RA2, INHBA, ISG15, ITM2A, JAM3, JUNB, KLF10, KLF4, KLF6, LAMB3, LAMC2, LAMP3, LGALS1, LIPT1, LMNA, MAP7, MAP7D1, MAPK6, MAPKAPK5,
MCCC1, MICAL2, MLF1, MMP10, MSMB, MYBPC1, MYH11, MYO5A, MYO9B, NANS, NDNF, NEFH, NEK3, NES, NFATC3, NPDC1, NR4A1, NRCAM, NSA2, NXT2, OASL, ODC1, PAK1, PBK, PDGFA,
PFDN2, PI4KA, PIP, PIR, PITRM1, PLGRKT, PLXNA2, POLR2I, POPDC3, PPA1, PPP1R14B, PPP1R15A, PPP1R2, PSAT1, PSMA1, PSMA6, PSMB7, PSMD2, PTN, PTPN11, RAB4A, RCN1, REEP5, RGS10, RGS3,
RIN3, RIPK2, RNH1, RPL35, RRP12, RSL24D1, RUNX3, S100A10, SCD, SELE, SEMA4C, SERPINF1, SH3GLB1, SHMT2, SIM2, SIX1, SLC12A7, SLC1A4, SLC25A13, SLC3A2, SLC7A11, SORBS3, SPAG1, SPATS2L, SPON1,
SRC, ST6GALNAC4, STEAP1, STK10, SYNM, TAGLN2, TARBP1, TCP11L1, TENT5A, TGFBI, THBD, THBS4, TKTL1, TLE3, TM9SF3, TMEM131, TMEM185B, TMEM70, TNC, TNNC1, TOX3, TPM2, TRIM36, TSC22D1, TSPAN1,
TSPAN13, TSPAN31, TSPAN8, TTC39A, TUBB2A, TXN, TXNDC9, UCHL1, UPP1, UTP11, VPS37B, WDR1, WSB2, XPOT, ZBTB10, ZFAND1, ZNF84
